Organism: Homo sapiens
Source: Harmonizome dataset NIBR DRUG-seq U2OS MoA Box Gene Expression Profiles
Set type: drug perturbation
Association: gene-drug perturbation associations by differential expression of gene following drug perturbation
Measurement: gene expression by RNA-seq

Increased expression (12):
APRT ELOB KCNT1 SERP1 YPEL4 RPL28 RPLP1 C19orf33 PLK5 FAU MRPL40 RNASEH2C

Gene list: BE-42-WI29_0.01uM
Dose=0.01uM, Flumazenil, GABA(A) BZ Site Receptor Antagonists targeting GABRA1, GABRA2, GABRA3, GABRA4, GABRA5, GABRA6, GABRB1, GABRB2, GABRB3, GABRD, GABRE, GABRG1, GABRG2, GABRG3, GABRP, GABRQ (Novartis, 3373)
Link: https://pubchem.ncbi.nlm.nih.gov/compound/3373
